Organism: Homo sapiens
Source: Enrichr library HDSigDB Human 2021
Set type: gene signatures collected for Huntington's disease research
Resource: https://www.hdinhd.org/

Genes (51):
RTN4RL2, TANGO2, RBM17, UBALD2, AGAP3, LRRC4B, KIF26A, PTPN5, TMEM43, SPTBN4, SULF2, ADCY1, PWWP3A, TMEM121, TMEM50B, TTYH3, POLDIP2, NXPE3, RAPGEF1, DDI2, RHBDD2, AP2A1, FLYWCH1, SH3GLB2, PARVG,
USP30, KIFC2, ZDHHC5, HID1, TNRC6A, TTLL3, GCLM, ABTB1, SCN8A, CLIP3, VPS54, NADSYN1, FBXL16, SAV1, DNAJC27, DIPK1B, STOX2, PROKR2, TMEM165, CLN8, ZNF777, SPG7, ARFGAP1, SELENOO, CLHC1,
KMT2E

Gene list: Genes Down-Regulated In HD Grade 0 Markers In Human Frontal Lobe BA4 (HG-U133B) GSE3790
Study: GSE3790
